Berbamine_Hs 766T
Homo sapiens, Harmonizome dataset Tahoe Therapeutics Tahoe 100M Perturbation Atlas

Berbamine perturbation in Hs 766T cell line (Tahoe Therapeutics)

Set type: drug perturbation
Association: gene-drug perturbation associations by differential expression of gene following drug perturbation
Measurement: gene expression by RNA-seq

Increased expression (100):
NDRG1, GPRC5A, TRIO, PLEC, FLNB, MEF2A, MTSS1, TGM2, PODXL, MSN, MYH9, RAI14, CEMIP, KIAA1217, RICTOR, APLP2, NAV2, SLCO4A1, NCOR2, BLCAP, KCNMA1, NAMPT, HSPG2, PRELID2, EFHD2,
CLU, ZNF292, SLC2A1, OGA, EZR, TINAGL1, LAMA5, FNIP1, PTK2, KMT2E, ESYT2, RERE, PGK1, SERPINE1, TNIP1, ETS1, FNDC3B, MYO10, DIDO1, DHRS3, SH3PXD2A, EPHA2, ITCH, CDKN2A, TPM3,
RNF145, ANKH, AKAP13, HERC3, FHIP1A, CEP250, MBNL2, UBA6, KIF16B, SLC5A3, SULF1, MYOF, KDM6A, YAP1, ITGA5, SMAD3, ADAMTS16, YEATS2, TMEM165, HIVEP3, PCBP2, PTPRJ, DSTN, HSD17B2, GRB10,
GOLGA4, DOK5, GATA6, SRRM2, ARHGAP29, MEGF6, PCDH1, SLC6A6, HNRNPU, ANXA11, ECPAS, KDM7A, ITGB4, ARRDC3, OSBPL6, HELZ, EGLN3, MACF1, DSCAM, PPARG, GBE1, MCL1, RNF19B, PDK3, BNIP3L

Decreased expression (100):
CD55, GAPDH, HSPA5, CD44, VCL, PALLD, LMO7, ARL6IP1, SAMD9, S100A10, RIGI, ALCAM, IFIT2, PDLIM5, FOXO1, PHLDB2, ZC3HAV1, IFIT3, PALM2AKAP2, GNB1, LDHA, DPYD, MBNL1, CAV1, NEK7,
INTS6, YWHAB, RPLP1, EGR1, ZSWIM6, MORF4L2, PMAIP1, IFI6, RPS24, ATP1B1, RASAL2, CAVIN1, ARF1, MKI67, LRRFIP1, ANXA2, TXNRD1, RAB10, WNT2B, PITPNB, OSMR, DDAH1, SEMA4A, IFITM3, SP100,
HSP90B1, ZNFX1, SERPINB5, ARPC5, MTAP, TOP2A, SULF2, FBXO11, THBD, VDAC1, STAU1, IFIH1, RPS8, ANKHD1, TSC22D1, PTMA, S100A11, UGGT2, FAM107B, EMP1, S100A6, ANKRD28, CYSTM1, TJP1, RSAD2,
RPL34, DKK1, SETX, NIPBL, IER3, IFITM1, AGO2, SLC38A2, CORO2A, RPLP0, MYO1E, BMAL2, CUL4B, RPS27A, LUZP1, FNDC3A, RAB7A, RRBP1, CRK, SLC12A6, RPL39, ERC2, RAD21, RCOR1, ARHGAP5
